Gene set: Genes Up-Regulated In Chat-expressing Interneurons Of zQ175DN Vs WT PMID32681824
Species: Homo sapiens
Database: Enrichr library HDSigDB Human 2021
Study: PMID:32681824
Set type: gene signatures collected for Huntington's disease research
Resource: https://www.hdinhd.org/

Genes (578):
ODF2, ARFGAP3, CUL4A, TENM4, IL1RAPL2, BICRA, TSC22D1, SLC6A15, SLC5A7, VAMP4, DVL1P1, CTIF, NOVA2, RNF150, LRRTM4, MAP2K6, AP1B1, SCN8A, ATG13, NFAT5, ATP6V0A1, ITSN1, FMN1, ADAM22, LARS2,
KIAA1549, ARHGEF7, PLD5, MAP4, KDM5D, ATP8A2, PLCB4, MYH10, CDC42BPA, MAN2C1, NXN, PLPPR2, RYK, NTNG1, COPA, IMMT, GABBR1, ACLY, BRSK1, DVL1, FGF1, LINGO2, ABLIM1, SCN9A, FAM184A,
MAPK10, RIPOR2, PRKCZ, SNRPN, ZNF398, SERINC5, GRIA2, TAF1B, KIF21B, ASXL2, TAF1L, TRPC4AP, KSR2, LRRC4B, PRDM2, RAB40C, PRIMA1, SH3RF3, NDUFAF2, UTY, HSD17B4, SETX, GAN, PTPRT, ATP2B2,
FAM168A, TMEM63B, ETFA, DYM, POLK, RGS7, SLC8A3, MYT1L, JAKMIP1, RPH3A, ACAP2, SYT7, ARID4A, DCC, SYN2, CCDC66, ASIC2, ZFP64, PTPN4, BCL7C, GALNT16, NUCKS1, NISCH, PITPNM3, FBXL17,
SLC11A2, TET3, BRINP1, MTCL2, PURA, PPFIA1, RASGEF1B, METTL8, ZMYND8, ZMAT1, OLFM2, CDC42SE2, ABTB2, CASK, ATP5PO, NTRK3, CKB, NCOA2, MPRIP, PLEKHM2, GK5, DCAF5, CELF4, SCAF11, SFSWAP,
CCDC12, DLC1, LIN52, ZNF106, DLGAP3, NACC2, ABCA3, ZNRF1, ADARB1, SLC35A1, HECTD4, SMARCD3, HEXA, PBX1, PACSIN1, BSN, PRPSAP2, ATRX, MICU3, POLR3C, MAPRE2, RBFOX1, PTEN, DYNC1I2, LRFN1,
SCAPER, GLYR1, EIF2AK4, LRRC7, GARNL3, KANSL3, MPHOSPH8, VPS8, NSD1, GRM7, NSMCE2, FCHSD2, ARHGAP12, FRY, ZBTB7C, TEX2, SCFD2, SETD7, UST, COQ3, TAF1, ORC2, TAPT1, DNMT3A, GRIA1,
VWC2L, CPLX2, IFT54, RERE, PLCB1, AP3S2, POU6F1, TTC28, C8orf44-SGK3, PPP2R2B, RCAN1, DNAJC15, ANKRD6, CEP164, POU2F2, SCN1A, KMT5B, ANKRD11, PCSK2, DOCK4, DNAJB12, RDX, ARHGEF40, NCMAP, TJP1,
HARS1, TBC1D22A, TOMM40, GRAMD4, NPLOC4, RTL4, SLC1A2, FBXO21, SLC44A1, ATP9A, EHMT2, SGK3, UBXN8, USP16, CDH8, USP34, EMC10, CCDC92B, ENOX2, GALNT17, CACNA1E, ENO1, FGFR2, DENND1A, DSCAM,
OSBP, SESN3, NYAP1, PTPRN2, DIS3L2, GRIN1, DNAJC13, GPATCH2, PHACTR3, KCTD16, TOMM70, KLHDC10, SNURF, PHACTR1, TOM1L2, PLCL1, PPP2R2A, DRG1, IQSEC1, ARHGAP39, MBP, RAB3B, ZMAT4, RAB30, KLHL29,
LDAH, SMG6, PRKDC, MFAP3, KLHL8, SCARB2, ZMIZ1, CARM1, RAPGEF6, DDX55, GIT2, MAML3, STOX2, CCDC85A, PTPRD, ELMO1, PSMC1, ANKRD24, EPS15L1, KMT5A, UNC79, WWC1, STRN4, CARMIL1, NRG1,
CEP120, IQGAP1, GABRG3, CAMK2A, IL1RAPL1, FGF14, SMARCAL1, WNK2, PPP1CC, ANKFY1, NRDC, PPP2R2C, CORO1C, SMARCB1, TPI1, IK, DLGAP2, PCDH9, ZNF346, GHR, CCL25, COPZ1, MGAT3, HSP90AB1, DOCK11,
SERAC1, ARHGAP10, CACNG3, UBE2D3, RGS6, MT-CO2, PARVA, RABGEF1, P4HTM, CAMTA1, KCNMA1, GGNBP2, SECISBP2, PPM1E, VMP1, AGBL4, USP46, CRYL1, ARFGEF2, MTOR, SELENOO, USP29, NTM, ARNT2, PRKAG1,
XYLT1, MEGF11, KDM2A, GRM1, ST6GAL2, BTBD9, MBNL2, FAM193A, AHDC1, AFTPH, ELL, PCDH15, ZDHHC21, ELAPOR1, RASGRF1, LRRC1, ECHDC1, VSTM5, ZNRF3, RAB3GAP2, XPO6, CDYL2, CTPS2, CERT1, WSCD2,
TRRAP, ADARB2, HS6ST3, PEAK1, CDIP1, TAF3, KCNQ3, MT-ND1, RRP1, MORF4L1, GALNS, SPOCK2, LYST, PLCG1, CHURC1-FNTB, MGAT5B, BICDL1, GRIP1, RTN3, HDAC8, SRGAP3, GPATCH1, AGPAT4, ARHGEF9, KIF13A,
RECK, OPRD1, CNKSR2, ATP1A3, TNFRSF21, RADIL, USP33, GABRA3, INPP5A, SOBP, PDE9A, NLGN3, CWF19L2, DNAAF9, HINT1, ATP8A1, HPCAL1, RNFT2, SYN3, CHN2, MYO1C, TANGO6, PRRC1, MCF2L, MT-CO1,
MRPS18A, NEGR1, KLHL32, GBF1, FNTB, NOL4L, SDCBP, ASTN1, VTI1A, ABR, IGF1R, CCDC59, USP9Y, SH3GL1, FRMD5, MAPT, WDR45B, CHD8, DNAJC6, SETD4, ATP2B4, NKAIN2, WASF2, SUGP2, NLGN1,
KDM6A, ZNF536, GDAP2, TSEN2, ABCA7, PAPOLG, CLEC16A, LRRC20, TMEM130, ARHGAP23, MLLT1, SNPH, MT-ATP6, DLG1, LRRC24, JAK2, MBLAC2, HS6ST2, SEZ6, CHKA, UBXN4, TNRC6C, GAD2, PACRG, RBFOX3,
SEZ6L, USP9X, ME2, APBB2, SLC35D1, GPHN, USP36, PBX3, XKR4, APLP2, WWOX, L1CAM, LMBR1L, ATPAF1, ZC3H7B, WBP2, NRG2, PTPRA, PPP1R12B, SCLT1, LRP1, ASTN2, CSMD2, KIDINS220, FEZ1,
ZGPAT, PRKCI, KDM5C, SCG5, EPHB2, OXCT1, SORT1, WDFY3, CDH12, KALRN, DYNC2H1, TFDP2, CPNE8, TNRC18, TULP3, LRP11, CAB39L, PPP2R5E, DNAJC8, AP3B2, ULK2, ATF6, CDK12, DNAJC11, NCOA5,
CHIC1, NAXD, COP1, RORA, RNF14, CACNA1C, THRA, DHX30, WDR20, UBAC2, PGR, PTPRM, FARSB, ST6GALNAC3, SPTAN1, WDR36, NEO1, CDH13, EPRS1, SUPT6H, MROH1, HSP90AB3P, CEP112, DGKH, VPS13D,
RABGAP1L, WIZ, ERICH3, ACOT7, BRD4, GLE1, MT-ND2, STX4, OPRM1, EGFEM1P, ERI3, ATP1B3, CATSPERE, PPP1R11, NIM1K, RAPGEF1, UBQLN1, MT-CO3, NRXN2, ZNF318, ARL6IP5, PI4KA, POLR2A, DTX1, ABL1,
FAM171B, SFMBT2, EPN2, MCTP1, EPB41L1, ICA1L, TRPC5, TANC1, ACIN1, UBE2G1, THSD7A, NIN, TMEM132E, RABL6, SIMC1, MTUS2, CYP7B1, CYRIA, TSG101, MAP4K5, PRKCG, HDAC1, BSCL2, CCDC57, CTDSPL,
TTC7B, EIF5, PDE1C
